Organism: Homo sapiens
Source: Harmonizome dataset CMAP Signatures of Differentially Expressed Genes for Small Molecules
Set type: small molecule perturbation
Association: gene-small molecule associations by differential expression of gene following small molecule perturbation
Measurement: gene expression by microarray

Increased expression (99):
CAMK2B, TAOK3, RPL10L, PRKCA, LRTM1, ZNF93, PLA2G6, ACTN2, CEACAM5, ICOS, RPS14, IFNA14, WSB1, MVB12B, PTPRN2, ZNF277, RIMS2, XCR1, SCAMP1, NRP2, SAMD4A, KDM6B, SLC24A1, CRP, RGS11,
INHBE, HTR1B, NRG1, B3GALT1, UGT2B28, ZIC3, RPL23AP32, COMP, AIPL1, CDKL1, FGFR1, NCALD, TBX2, PCDHGA10, SCN11A, ADCY9, CHRNA3, TAF1, PHF7, UTP14A, PCDHB13, PIK3IP1, CDC42, GPSM3, FYN,
TAS2R1, NR4A1, SLC16A6, ATP2C2, SCNN1A, CCDC87, GABRR2, PPIL2, DIRAS3, CACYBP, ARNT, MINDY2, MCTP2, ALPI, TRIM10, IL11, YIF1B, PRDM2, ANGPTL2, CSHL1, MYL10, PBOV1, CYTH3, MRPL20, TRD,
ASIC4, OAS1, TLN2, PATZ1, RPL35A, AIM2, RBBP4, FFAR2, SUGP1, CTIF, FILIP1L, PROC, SMAD1, MVD, SLC22A7, CCDC186, KCNS1, NPR1, LIMK2, LCAT, AKAP5, OMD, CLCN7, CHGB

Decreased expression (96):
- ACADSB (acyl-CoA dehydrogenase short/branched chain)
- ADCY6 (adenylate cyclase 6)
- AFAP1 (actin filament associated protein 1)
- AFF4 (ALF transcription elongation factor 4)
- ALPK1 (alpha kinase 1)
- ANP32A-IT1 (ANP32A intronic transcript 1)
- ARHGDIB (Rho GDP dissociation inhibitor beta)
- ATAD5 (ATPase family AAA domain containing 5)
- BAG4 (BAG cochaperone 4)
- BPNT2 (3'(2'), 5'-bisphosphate nucleotidase 2)
- C22orf46P (chromosome 22 open reading frame 46, pseudogene)
- C9orf40 (chromosome 9 open reading frame 40)
- CA11 (carbonic anhydrase 11 (inactive))
- CAMTA2 (calmodulin binding transcription activator 2)
- CASD1 (CAS1 domain sialic acid O acetyltransferase 1)
- CATSPERZ (catsper channel auxiliary subunit zeta)
- CBX8 (chromobox 8)
- CCDC106 (coiled-coil domain containing 106)
- CCDC198 (coiled-coil domain containing 198)
- CCDC88C (coiled-coil and HOOK domain protein 88C)
- CCNJ (cyclin J)
- CD79A (CD79a molecule)
- CEL (carboxyl ester lipase)
- CHAC1 (ChaC glutathione specific gamma-glutamylcyclotransferase 1)
- CHRDL1 (chordin like 1)
- CLBA1 (clathrin binding box of aftiphilin containing 1)
- CLUHP3 (CLUH pseudogene 3)
- CNN1 (calponin 1)
- CYP2R1 (cytochrome P450 family 2 subfamily R member 1)
- DDX6 (DEAD-box helicase 6)
- DRC9 (dynein regulatory complex subunit 9)
- ELP3 (elongator acetyltransferase complex subunit 3)
- EYA4 (EYA transcriptional coactivator and phosphatase 4)
- FBXW7 (F-box and WD repeat domain containing 7)
- GPR27 (G protein-coupled receptor 27)
- GREM1 (gremlin 1, DAN family BMP antagonist)
- GTF3C5 (general transcription factor IIIC subunit 5)
- GTPBP6 (GTP binding protein 6)
- H2BC17 (H2B clustered histone 17)
- HIVEP3 (HIVEP zinc finger 3)
- HYAL3 (hyaluronidase 3)
- IFT140 (intraflagellar transport 140)
- KCNN4 (potassium calcium-activated channel subfamily N member 4)
- KHDRBS2 (KH RNA binding domain containing, signal transduction associated 2)
- KRT20 (keratin 20)
- LHFPL2 (LHFPL tetraspan subfamily member 2)
- LIG4 (DNA ligase 4)
- LOC157562
- MANBA (mannosidase beta)
- MBL1P (mannose binding lectin 1, pseudogene)
- MCC (MCC regulator of Wnt signaling pathway)
- MFHAS1 (multifunctional ROCO family signaling regulator 1)
- MRPL44 (mitochondrial ribosomal protein L44)
- MTHFS (methenyltetrahydrofolate synthetase)
- NDE1 (nudE neurodevelopment protein 1)
- NHERF1 (NHERF family PDZ scaffold protein 1)
- NTF3 (neurotrophin 3)
- NUS1P3 (NUS1 pseudogene 3)
- OR7E47P (olfactory receptor family 7 subfamily E member 47 pseudogene)
- PADI1 (peptidyl arginine deiminase 1)
- PATJ (PATJ crumbs cell polarity complex component)
- PDK4 (pyruvate dehydrogenase kinase 4)
- PIK3R2 (phosphoinositide-3-kinase regulatory subunit 2)
- PLCD1 (phospholipase C delta 1)
- PPT2 (palmitoyl-protein thioesterase 2)
- PWAR5 (Prader Willi/Angelman region RNA 5)
- RIGI (RNA sensor RIG-I)
- RNF126P1 (ring finger protein 126 pseudogene 1)
- RNF2 (ring finger protein 2)
- ROM1 (retinal outer segment membrane protein 1)
- SEMA4D (semaphorin 4D)
- SH3TC1 (SH3 domain and tetratricopeptide repeats 1)
- SLC25A40 (solute carrier family 25 member 40)
- SLC4A8 (solute carrier family 4 member 8)
- SPSB1 (splA/ryanodine receptor domain and SOCS box containing 1)
- SSBP3 (single stranded DNA binding protein 3)
- SYT17 (synaptotagmin 17)
- TAF4B (TATA-box binding protein associated factor 4b)
- TBC1D8B (TBC1 domain family member 8B)
- TBL1XR1 (TBL1X/Y related 1)
- TMEM212 (transmembrane protein 212)
- TRPM4 (transient receptor potential cation channel subfamily M member 4)
- TTLL7 (tubulin tyrosine ligase like 7)
- YOD1 (YOD1 deubiquitinase)
- YY2 (YY2 transcription factor)
- ZNF141 (zinc finger protein 141)
- ZNF197 (zinc finger protein 197)
- ZNF41 (zinc finger protein 41)
- ZNF528 (zinc finger protein 528)
- ZNF529 (zinc finger protein 529)
- ZNF611 (zinc finger protein 611)
- ZNF675 (zinc finger protein 675)
- ZNF702P (zinc finger protein 702, pseudogene)
- ZNF76 (zinc finger protein 76)
- ZNF778 (zinc finger protein 778)
- ZSCAN2 (zinc finger and SCAN domain containing 2)

Gene set: cefalexin-4654
